Gene set: LJP007 HT29 24H-vandetanib-10
Species: Homo sapiens
Database: Enrichr library LINCS L1000 Chem Pert
Set type: genes differentially expressed after treatment with a drug or compound
Resource: https://clue.io/

Up-regulated or higher (114):
HSD17B11, MVP, FOLR1, RAP2C, EBP, KLHL24, SULT1C2, CCPG1, DRAM1, NUPR1, AOC1, PPP1R3C, IDS, ACBD3, DHCR7, ALDH2, RBPMS, SOX4, ELF3, FBP1, DNAJB2, WFDC2, DDIT4, GLUL, GPNMB,
CLIC4, LAMP2, YPEL5, ALDOC, DDX3Y, IDH1, RRAGC, VIM, TCF7L2, PLCB1, SYNE2, BASP1, SGK1, HERPUD1, FOXO4, ARMCX3, RPS4Y1, GDF15, DAB2, USP22, SPINK1, APOD, NAV2, LDOC1, S100A11,
MAGED2, GRN, MSMO1, PHYH, TUBA1A, LDLR, CAPG, RAP2A, HMGCS1, SCD, ZNF91, DUSP10, EIF1AY, QPRT, NEU1, H2AC25, GSN, INSIG1, KDM5D, SAT1, VAT1, ATP9A, MINDY1, IGBP1, RHOB,
IGL, PDZK1IP1, GGT1, QPCT, USP3, MLPH, ARMCX1, MID1, GADD45B, PLCB4, RETREG1, UCP2, TTC3, SNHG32, TPD52L1, ERBB3, TRIM2, SQSTM1, JMJD1C, PLPP3, CST3, FADS1, SERPINA1, COL9A2, PHGDH,
CETN2, C2CD5, MAGED1, CDKN1A, BTG1, GLRX, TNFSF10, SSR4, DHCR24, NSDHL, CCNG2, WIPI1, CALML4, RAP1GAP

Down-regulated or lower (81):
ABCE1 ADGRG2 ADISSP ALDH1A3 BIRC5 BOP1 CCDC86 CCNA2 CD34 CDC20 CDC6 CDK1 CDKN3 CHEK2 CPE CSE1L CTNNAL1 CTPS1 DDX10 DLC1 DONSON DTL EFEMP1 EIF1AX EREG
FABP5 FEN1 G0S2 GAL GINS2 GRWD1 HPRT1 HSPD1 IGF1 LPAR1 MALL MCM2 MCM3 MCM4 MCM5 MCM6 MELK MRPS12 MRTO4 MSH6 NCAPG2 NME1 NOLC1 ODC1 P3H2
PAICS PDLIM1 PEG10 PNO1 POLE2 POLR1G PPAT PPIF PPP2R1B PSME3 PTMA PXMP2 RANBP1 RFC3 RRM2 SCG2 SHC1 SLC35F2 SNAI2 SNRPD1 SPARCL1 SRM SRP72 TFPI2 TIMP3
TRIP13 TUBB2A UBE2G2 UBE2S UCK2 ZW10
